Organism: Mus musculus
Source: Enrichr library RummaGEO DrugPerturbations 2025
Set type: genes differentially expressed after treatment with a drug or compound
Resource: https://rummageo.com/

Up-regulated or higher (724):
Zfp335, Kpna4, Ncbp1, Cpne4, Hmbox1, Pacsin2, Micall1, Cdk12, Prpf8, Synrg, Kitl, Mau2, Cngb3, Pip4k2c, Vps37a, Cdk8, Cbll1, Lpar2, Ppid, Ubxn4, Rbm28, Rpp25, Dsc2, Herpud2, Satb1,
Trmt10a, Atp6v1a, Uhmk1, Celf1, Jmjd1c, Dthd1, Styk1, Nrp2, Egr4, Kansl1, Igf2r, Rhbdd1, Diaph1, Pidd1, Tns3, Dhx37, Srgap2, Cebpz, Pkhd1l1, Dab2ip, Pip4k2b, Rabep1, Efna5, Nhlrc3, Scaf4,
Depdc7, Ktn1, Bcr, Cacul1, Syt9, Vps35, Ssmem1, Fzd10, Utp18, Ptprf, Noct, Arl8b, Ulk3, Plcxd2, Ctnna1, Naa15, Atxn3, Prkcg, Vezf1, Atp6v1b2, Rem2, Otud1, Lrrk1, Eif4g1, Rere,
Cast, Stk35, Ctnnd2, Hmcn2, Pno1, Leng8, Hyal1, Tbc1d9, Spry4, Kbtbd2, Stam2, Gtf3c1, Hs2st1, Itpr3, Smarca4, Atg12, Pard3, Rnf44, Rbm18, Plin5, Rit2, Shroom4, Efcab8, Enc1, Akap8,
Otud6b, Sdcbp2, Zc3h13, Tnpo3, Rnpc3, Spopl, Slc9a7, Tox4, Polr3a, Avl9, Mtrr, Heatr1, Ddx46, Prkx, Pafah1b2, Fam168b, Trp53inp1, Aff2, Slc17a2, Cops3, Aoc2, Brd2, Aebp2, Frrs1, Abi1,
Ncoa4, Slc6a14, Ahnak, Daam1, Elavl1, Hmgxb3, Gtf2a1, Tubgcp5, Klf5, Supt6, Srgap1, Zfp207, Eif3a, Brox, Polr1f, Tsr1, Pcnp, Iars1, Wapl, Mtmr2, Cobll1, Mybbp1a, Pak2, Kpnb1, Prdm4,
Zbtb21, Sik2, Arhgap27, Cacybp, Atp1a4, Nt5dc3, Arhgef16, Smcr8, Ywhaz, Man1b1, Cdhr1, Mlxipl, Oxnad1, Fxr1, Necap1, Mllt11, Arap2, Chordc1, Brpf1, Sema3e, Pnpla6, Cyp19a1, Kctd4, Usp27x, Cpne1,
Lrrfip1, Myo10, Nol8, Mus81, Ccnk, Ago2, Ythdc1, Riok2, Vps33a, Kif2a, Fbxo33, Ets1, Gpr55, Pik3cb, Etf1, Vps4b, Surf6, Mfn2, Golga4, Strap, Nup214, HLA-DOB, Lin7c, Cdh2, Atg14,
Yipf7, Trmt10c, Mia2, Stau2, Mreg, Acsbg1, Phactr4, Pmaip1, Naa25, Ubqln1, Kif3b, Fbxw11, Cert1, Srgap3, Hapstr1, Fgl2, Chka, Tmem131, Ppp1r16b, MORC2, St13, Pcgf3, Gna13, Prmt6, Tnpo1,
Gpr132, Cpeb1, Vtcn1, Zfp664, Pm20d1, Washc5, Eml5, Mafg, Gnaq, ZNF646, Rnf20, Cherp, Parg, Cep104, Snapc4, Frmd7, Ptk2, Znrf2, Eda2r, Ccdc137, Robo3, Slitrk3, Steep1, Rnf216, Actr2,
Traf3, Smg7, F2rl1, Gng4, Gtf2h1, Ralbp1, Pacs2, Sdc3, Lat2, Spred2, Med19, Arih1, Myocos, Fbrs, Zfp462, Grem1, Psmc6, Memo1, Gabbr1, Vstm2a, Lnpep, Klhdc1, Rbm33, Stx3, Snrnp200,
Myo5a, ZNF397, Asz1, Als2cl, Flt4, Eif5, Sytl5, Inip, Nectin4, Gmip, Csnk2a2ip, Lonrf3, Dnai7, Kat7, Cdip1, Haus2, Bclaf1, Cep170b, Rrn3, Rnf185, Stxbp5, Usp14, Plxna4, Utp15, Ranbp10,
Ttc14, Als2, Zfp703, Xirp2, Trim36, Tent4b, Rgp1, Ptgs2, Ppef1, Plxdc1, Tgm6, Eid3, Podxl, Ampd2, Adnp2, H2ac4, Ecel1, Ush1c, Atg9b, Dnajc5, Akap10, Abl2, Mapk6, Slc25a46, Zfp750,
Galnt3, Ezr, Eaf1, Tbc1d2, Prrg4, Tmem209, Gtpbp4, Top3b, Ivl, Scube3, Nrxn3, Gga3, Arhgap12, Dlgap2, Stk4, Coa5, H3c1, Ghitm, Ankrd52, Olfm3, Itga6, Ppm1f, Kcnq5, Ralgps2, Adh4,
Slc6a16, Gab2, Hif1an, Zfp322a, Slc4a11, Spag16, Fam110c, Nrsn1, Cnot7, Ubr4, Rc3h2, Mief1, Sh2d5, Iqcm, Cep170, Trim69, Chrm3, Amotl1, Dnah11, Asap1, Ilrun, Ralyl, Arhgap35, Med17, Fam13b,
Smad2, Micu3, Proser1, Kpna6, Cpeb2, Gmfb, Myof, Nhsl3, Atrn, Smim10l1, Dnajb6, Naif1, Rab11fip1, Nlrp3, Ythdf2, Epb41, Malrd1, Tmem161b, Kat14, Zrsr2, Mob3b, Cln3, Zfp326, Anks1b, Smurf2,
Rab11fip5, Cmtr2, Zfp142, Crtac1, Ttn, Rasl10a, Prox1, Mllt3, Lrif1, Rabggtb, Ccdc93, Rprd1a, Rragd, Arih2, Klhdc7a, Oxsr1, Osbpl5, H1f4, Dhx30, Smurf1, Msn, Cflar, Ankrd7, Ltk, Fosl1,
Tmem236, Nop14, L1cam, Flcn, Pglyrp4, Ywhag, Hspa4, Btbd10, Wnk1, Pwp2, Slc7a11, Areg, Chmp1b, Lcor, Hsp90aa1, Rab43, Cep120, Nptx1, ZNF180, Fer1l6, Klhl21, Gas7, Ctbp2, Dhx8, Dnttip2,
Zcchc2, Socs7, Dusp5, Axl, Mamld1, Lrrc58, Irf5, Slu7, Htra1, Rbm27, Orc2, Rasgef1a, Lpin1, Map4k4, Actn4, Ptbp2, Tecta, Rrp8, Ifrd1, Npas3, Ccdc116, Kpna1, Robo4, Pigw, Yipf6,
Sirt1, Slc7a3, Wwtr1, Dyrk3, Pals1, Zfp365, Glra3, Mbd1, Capza2, Kcnj15, Neurod1, Erich1, Nyap2, Arid1b, Rptor, Tbc1d30, Ppp2r2a, Mink1, Mapkapk3, Nlk, Otogl, Sik3, Entpd3, Sf3b1, Spart,
Cxadr, Rapgef1, Trim39, Fgf8, Polr1a, Ppp1r42, Myo1f, Ddx55, Tex10, Rad23b, Thumpd1, Ppp6c, Tor1aip2, Gatad2a, Vps26a, Senp5, Nts, Catsperb, Amot, Cic, Ntng1, Snx30, Zranb2, Cmip, Prps2,
Sipa1l3, Ube2q1, Txnip, Spata2, Lasp1, Ggps1, Btaf1, Flnc, Grm3, Prpf3, Dock5, Ankrd11, ZNF317, Tomm70a, Baz2a, Senp2, Tlk2, Hspa9, Iffo2, Crispld1, Map3k15, Zscan25, Trappc13, Snap29, Rnf11,
Zc3h12d, ZNF408, Tas1r3, Tpp1, Clca2, Arhgef12, Plekha7, Csnk2a1, Hcn1, Pth2r, Nfya, Tpp2, Rxfp3, Ptprd, Noc3l, Shroom2, Serpinb11, Zfand2a, Rab31, Tgfa, Nrdc, Sh2b3, Antxr2, Ipo9, Dyrk1a,
Dync1h1, Epb41l4a, Snapc3, Mapk1ip1l, Gpat3, Rin1, Akirin1, Camk1d, Ndor1, Dspp, Tenm2, Taf7, Acrv1, Ddx21, Smarcc1, Nus1, Rims1, Abcc5, Crebzf, Tmcc3, Qrich1, Snx2, Bicd2, Spred3, Htr2b,
Epha2, Rbbp6, Nr1i2, Prdm2, Nmt2, KIAA0930, Ankrd13c, Mdm2, Med13, Ttc17, Myf6, WASHC2C, Gsk3b, Mmp10, Plbd1, Foxf2, Dusp4, Ascc2, Xpnpep3, Pptc7, Fbxo28, Ccnt1, Thsd7a, Mipol1, Spock2,
Btbd19, Mcts2, Stam, Gse1, Tnpo2, Smg5, Nol4, Hspd1, Ppp4r2, Mss51, Itsn2, Ptchd1, Fubp1, Tlcd1, Atf1, Uncx, Cdv3, Zbtb43, Mbd6, Dync1li1, Klhl2, Chd5, Akap5, Tsc1, Cracr2b,
Kbtbd12, Trmt6, Arhgap26, Trio, Cldn12, Tead4, Fgfbp3, Rdh13, Rbpj, Lrtm1, Sde2, Abcc4, Gcn1, Nsun2, Herc3, Phex, Sez6l, Arl5b, Sdad1, Mak16, Csnk1g1, Cul3, Cntn6, Trim32, Msantd4,
Lhx1, Rfx7, Bcl2l13, Trim56, Kif5a, Dst, Setd1a, Samd4, Gsr, Pibf1, Pdzd2, Psen1, Rab7, Zc3h18, Mtf1, Plxnd1, Cpsf6, Katnip, Qtrt2, Ccng1, Frmd4a, Col20a1, Tekt3, Smg8, Mapk4,
Agbl5, Dusp3, Esf1, Baiap3, Zfp143, Sltm, Slc39a6, Gna15, Cyp2s1, Pip5k1a, Cttnbp2nl, Irgq, Pygm, Colec11, Rnf14, Kcnb2, Nol9, Ahnak2, Hprt1, Myc, Arc, Gclc, Nxph1, Cul4b

Down-regulated or lower (1299):
2900026A02Rik, 6430548M08Rik, A4galt, Abcb8, Abcb9, Abcc3, Abcc9, Abhd12, Abhd16a, Abi3, Acaa2, Acacb, Acadl, Acadm, Acat1, Acot11, Acp5, Acsf2, Acsl5, Actn3, Acy1, Acy3, Acyp1, Ada, Adam33,
Adamts10, Adamts5, Adamts1, Adamtsl3, Adarb1, Adck1, Adck2, Adcy4, Adgrg1, Adra1d, Adrb3, Agfg2, Agpat4, Agtrap, Aifm2, Aipl1, Ak3, Akip1, Alad, Aldh16a1, Aldh1b1, Aldh1l1, Aldh3b1, Aldh7a1, Aldh9a1, Aldoc,
Alg1, Alg12, Alg5, Alg8, Alg9, Alox5ap, Anapc5, Ankmy2, Ankrd24, Ankrd29, Ankrd34a, Ankrd42, Ankrd46, Ankrd55, Anks3, Anks6, Ano10, Anpep, Anxa4, Apbb1, Apcdd1, Apeh, Aph1a, Apip, Aplp1,
Apoa2, APOBEC3H, Apod, Aqp1, Arap1, Arfgap1, Arfgap3, Arhgef19, Arhgef28, Arhgef39, Arl2, Arl4d, Armcx6, Armh4, Arpin, Arrb2, Arsa, Arsg, Arsi, Asb13, Asrgl1, Atf6b, Atg10, Atoh8, Atp5if1,
Atraid, Auh, Aunip, Aurkaip1, Aurkc, Azin2, B3glct, B3gnt9, B4galt2, B4galt4, B4gat1, B9d1, Baalc, Babam1, Bacc1, Bambi, Bbs9, Bcan, Bcas3, Bcat1, Bcat2, Bckdk, Bcl2l10, Bcl7c, Bdh1,
Bdh2, Best1, Bfar, Bfsp1, Bgn, Blmh, Boc, Borcs5, Bphl, Btbd2, Btd, Btg2, Bzw2, C1qtnf1, C1qtnf2, C1qtnf5, C1qtnf6, C1qtnf7, Ca11, Ca13, Ca5b, Cables1, Cacfd1, Cacnb3, Cacng7,
Calhm2, Calhm5, Calm2, Calml4, Calr, Camk1, Camkk1, Cant1, Capn5, Carns1, Cars2, Casp6, Casp7, Castor2, Catip, Cbr4, Cbx6, Cbx8, Cby1, Ccdc102a, Ccdc134, Ccdc149, Ccdc157, Ccdc159, Ccdc167,
Ccdc28a, Ccdc28b, Ccdc3, Ccdc32, Ccdc34, Ccdc8, Ccdc80, Ccn1, Ccn5, Ccnd3, Ccs, Cd248, Cd276, Cd302, Cd320, Cd47, Cd86, Cd9, Cda, Cdadc1, Cdc16, Cdc20, Cdc25b, Cdc42ep1, Cdc42ep2,
Cdc42ep5, Cdc45, Cdc50b, Cdk10, Cdk20, Cdk5rap3, Cdkn2d, Cdo1, Cdpf1, Cend1, Cenpm, Cenpq, Cenps, Cenpv, Cenpw, Cenpx, Cep112, Cep131, Cep41, Cep97, Cercam, Cerk, Cfap126, Cfap20, Cfap20dc,
Cfap410, Cfb, Chaf1b, Chchd6, Chchd7, Chd9, Chlsn, Chpf, Chpt1, Chrd, Chst10, Chst15, Cilk1, Ckap4, Clcc1, Clip3, Cln6, Clybl, Cmc2, Cmklr1, Cnpy2, Cnpy3, Cnpy4, Cnrip1, Coa3,
Col16a1, Col1a1, Col1a2, Col5a1, Colgalt1, Commd3, Cope, Cops4, Cops7a, Copz2, Coq6, Coq8a, Coq8b, Coq9, Cox4i2, Cpt2, Cpz, Cradd, Crat, Creb3l3, Crlf1, Crtap, Cryl1, Cstpp1, Ctbs,
Ctdsp1, Scp2, Ctf1, Cthrc1, Ctnnbip1, Ctps2, Ctsf, Ctsh, Ctso, Cx3cl1, Cxxc1, Cyb561a3, Cygb, Cyp2u1, Cyp39a1, Cyp4v3, Cyp51, Dab2, Dact3, Dars2, Dbnl, Dbt, Dcaf11, Dcps, Dctpp1,
Ddost, Ddrgk1, Ddt, Ddx25, Decr1, Decr2, Def8, Dele1, Dennd1a, Dexi, Dgka, Dhcr7, Dhdds, Dhodh, Dhrs1, Dhrs7, Dkk2, Dkk3, Dlx3, Dmac2, Dnaaf3, Dnai2, Dnajb11, Dnajc12, Dnajc18,
Dnajc22, Dnajc25, Dnajc30, Dnajc4, Dnal4, Dnase2a, Dnpep, Dock6, Dpagt1, Dpep1, Dpy19l3, Drp2, Dpysl2, Dtd1, Dtnbp1, Dus2, Dusp23, Dusp7, Dxo, Dync2i2, Dync2li1, DYNLT2, Ech1, Echs1, Ecrg4, Ecscr,
Eef1akmt3, Eefsec, Efemp2, Efna1, Efnb1, Ehd3, Ehhadh, Eid1, EIF2S3, Elmod3, Elp3, Emc10, Emc2, Emc9, Emilin1, Eml2, Engase, Enpep, Enpp1, Enpp3, Enpp4, Entpd2, Epdr1, Epha3, Ephb3,
Ephb4, Ephb6, Ephx2, Eps8l2, Erap1, Erbb2, Erlec1, Ero1b, Erp44, Ethe1, Evl, Ext2, Faap24, Fabp5, Fadd, Fads1, Fads2, Fam110b, Fam114a1, Fam131b, Fam20a, Fam221a, Fam229b, Fam234b, Fam3a,
Fam3c, Fam43a, Fancg, Fap, Fbln1, Fbln5, Fbxo10, Fbxo17, Fbxo2, Fbxo31, Fbxo44, Fbxo9, Fcgrt, Fdft1, Fgfrl1, Fggy, Fhip1a, Fkbp10, Fkbp11, Fkbp14, Fkbp1b, Fkbp7, Flywch2, Fmod, Fndc4,
Frem1, Frzb, Fsbp, Fsd1, Fstl1, Ftsj1, Fuca1, Fuom, Fxn, Fxyd6, Fzd2, Fzr1, G0s2, Gal3st4, Galk1, Galns, Galnt2, Ganab, Gatd1, Gcdh, Gde1, Gdf10, Gemin2, Gfra4, Ggh,
Ggt7, Galt, Gins2, Gins4, Gjb5, Gkap1, Glipr2, Glis1, Glis2, Glrx2, Glt8d1, Gltp, Gltpd2, Gm2a, Gmds, Gmppa, Gmppb, Gnb5, Gng10, Gng7, Gng8, Gngt2, Golt1b, Gp1bb, Gpaa1,
Gpc2, Gpr108, Gpr153, Gpr180, Gpr19, Gpr27, Gprasp3, Gpsm1, Gpsm2, Gpx7, Grhpr, Gsdmd, Gstk1, Gstt1, Gtf2h3, Gtpbp1, Guca1a, Gyg1, Gypc, H1f10, H2az2, H3-3A, Habp4, Hacd2, Hacd4,
Hacl1, Hadh, Hagh, Haghl, Haus4, Hdac1, Hdac3, Hdac6, Hdhd3, Hdhd5, Hectd3, Hemk1, Hes1, Hexb, Hexd, Hfe, Hhat, Hibch, Hint3, Hmbs, Hmg20b, Hmgcl, Hmgn3, Hmox2, Hnmt,
Hps1, Hpse, Hs6st1, Hsd17b11, Hsp90b1, Hspb6, Htra3, Dap, Ica1, Icam4, Id4, Idh2, IFI27L2, Ifi35, Ifngr1, Ift20, Ift27, Ift43, Ift57, Iftap, Igfbp4, Iglon5, Igsf10, Igsf3, Igsf8,
Ikbip, Il11ra1, Il15, Il17d, Il17rc, Il18, Il1r2, Il6, Ilf2, Immp2l, Impa2, Inha, Inpp1, Ints10, Irak3, Irf1, Islr, ISOC2, Itgb3, Itgb3bp, Itm2a, Ivd, Jam3, Jrk, Jtb,
Junb, Kazald1, Kazn, Kcnip3, Kcnj2, Kcnn1, Kcp, Kctd17, Kdelr1, Kdelr2, Kdelr3, Kif3a, Kiz, Klhl25, Knstrn, Kptn, Kyat1, Kyat3, L3hypdh, Lactb, Lage3, Lama5, Lamc1, Lancl1, Lbh,
Lcmt1, Ldhb, Ldlrap1, Leprot, Lgals9, Lgalsl, Lgi4, Lgmn, Lgr4, Lhpp, Lipa, Liph, Lix1l, Llgl1, Lman1, Lman2, Lman2l, Lmf1, Lmnb2, Loxl1, Loxl3, Lpcat3, Lrfn1, Lrrc8e, Lrwd1,
Lta4h, Ltbr, Lurap1, Lurap1l, Lxn, Ly6e, Lyplal1, Lysmd1, Macroh2a2, Mad1l1, Mad2l2, Maged1, Maged2, Mageh1, Mamdc2, Mamstr, Man1c1, Manba, Mansc1, Map3k10, Map3k14, Map4k1, Mapk11, Marcks, Mark1,
Mars1, Marveld1, Mboat7, Mccc2, Mcee, Mcl1, Mcrip1, Mdfi, Mdh1, Mdp1, Meaf6, Med11, Med16, Med30, Meis3, Men1, Meox2, Metrn, Metrnl, Mettl18, Mettl23, Mettl24, Mettl9, Mfap2, Mfap5,
Mfsd12, Mgp, Micall2, Micu1, Mif4gd, Mims2, Mipep, Mks1, Mmab, Mmp28, Mns1, Mocs2, Mgat1, Mon1a, Morn2, Mospd3, Mpc1, Mpc2, Mpnd, Mpp2, Mppe1, Mpst, Mpzl1, Mras, Mrgprf,
Mrpl24, Mrpl42, Mrpl48, Mrps15, Mrps35, Msrb1, Msrb2, Mstn, Mtarc2, Mtch1, Mterf4, Mtg1, Mtss1, Mtus2, Mtx1, Mustn1, Mutyh, Mvb12a, Mvd, Mvk, Mxra7, Mycbp, Mycbpap, Myg1, Nmi,
Myorg, Mypop, Naa35, Naalad2, Nadk2, Naga, Nagk, Naglu, Nanp, Naxd, Naxe, Ndfip1, Ndufaf5, Ndufv2, Ndufv3, Nedd9, Nelfe, Nenf, Nfatc4, Nfia, Nfil3, Nicn1, Nipsnap1, Nipsnap2, Nkd2,
Nme6, Nmral1, Nol3, Notch4, Npdc1, Nphp1, Npy, Nqo2, Nrtn, Nsdhl, Nsmce4a, Nt5c3, Nt5c3b, Nt5dc2, Ntpcr, Nubpl, Nucb1, Nucb2, Nudt1, Nudt13, Nudt9, Nupr1, Oaf, Oaz2, Odad1,
Ogfod3, Ogfrl1, Ogn, Olfml2b, Id3, Os9, Oscp1, Osgep, Osgepl1, Ostn, Otub2, P3h1, P3h3, P3h4, P4ha1, P4ha3, P4hb, Palmd, Pamr1, Paox, Papss1, Paqr4, Paqr7, Parp11, Parp16,
Parp9, Pbdc1, Pbx2, Pbx3, Pcbp3, Pcca, Pccb, Pck2, Pcnx4, Pcolce, Pcp4l1, Pde6d, Pde8b, Pdgfra, Pdgfrb, Pdgfrl, Pdia3, Pdia4, Pdia5, Pdia6, Pdk2, Pdk3, Pdxk, Pear1, Pex11a,
Pex11g, Pex7, Pfkm, Pgm3, Pheta2, Phf19, Phyh, Pi16, Pierce2, Pigc, Pigh, Pigk, Pigp, Pigs, Pigt, Pigu, Pigx, Pimreg, Pitpnm1, Pkdcc, Pkig, Pla2g15, Plaat3, Plbd2, Plcd1,
Pld3, Plekha4, Plekhf1, Plgrkt, Plod1, Plod3, Plpp7, Plppr2, Plxdc2, Pmvk, Pnma8b, Pnpla7, Pnpo, Poc1a, Podnl1, Podxl2, Pofut2, Poglut1, Pold2, Poll, Rpa2, Polr1h, Polr3gl, Pomt1, Pon3,
Porcn, Pou2af3, Pou6f1, Ppib, Ppic, Ppm1m, Ppp1r13b, Ppp1r3b, Ppp1r3c, Ppp2r5b, Ppp6r2, Pradc1, Praf2, Prdx4, Prickle3, Prkaca, Prkra, Prr5, Prrc1, Prrx2, Prss36, Prxl2b, Prxl2c, Psmb8, Psme1,
Psme2, Pstk, Ptdss2, Ptges3l, Ptgfrn, Ptgis, Pth1r, Ptov1, Ptpdc1, Pts, Pttg1, Pmp22, Pxmp4, Pycr1, Pyroxd2, Qdpr, Qpct, Qpctl, R3hcc1, R3hdm4, Rab13, Rab19, Rab34, Rab3d, Rab3il1,
Rab40b, Rab8a, Rabep2, Rabggta, Rad51b, Rad9b, Radil, Rarres1, Rasl11a, Rbfa, Rbp1, Rcn1, Rcan2, Rcbtb2, Rcn3, Rdh10, Rdh11, Rdh12, Rdm1, Reep4, Rfng, Rgl3, Rgs3, Rhbdf1, Rhobtb2,
Rida, Rilpl2, Ripk3, Ripor3, Rmdn1, Rnase4, Rnaseh2a, Rnaseh2b, RNASET2, Rnf121, Rnf122, Rnf135, Rnf215, Rnf26, Rnf34, Ror1, Rp9, Rpa1, Rpa3, Rpl3, Rpn1, Rpn2, Rpp40, Rps6ka1, Rpsa,
Rpusd1, Rras, Rrbp1, Rrm2, Rsph1, Rsph9, Rtl6, Rtn2, Rtraf, Rubcnl, Rusc1, Rusf1, S1pr2, Saal1, Sap18, Sar1a, Scara3, Scn2a, Scrn2, Sdc1, Sdsl, Sec16b, Sec22a, Selenoh, Selenon,
Selenos, Sema3c, Sema6c, Septin5, Septin6, SERF1B, Sergef, SERHL2, Serpinf1, Serpinh1, Sesn1, Sfta2, Sfxn2, Sgcb, Sgcd, Sgce, Sgsm1, Sh2b2, Sh3bp1, Sh3bp4, Sh3gl1, Shf, Shisa4, Shisa5, Shkbp1,
Sigmar1, Sike1, Sil1, Skic2, Slc12a9, Slc16a3, Slc16a9, Slc18b1, Slc19a1, Slc1a3, Slc1a5, Slc1a6, Slc22a5, Slc25a11, Slc25a12, Slc25a27, Slc25a35, Slc25a5, Slc27a4, Slc29a1, Slc2a6, Slc2a8, Slc35a2, Slc35b1, Slc35b4,
Slc37a3, Sat2, Slc40a1, Slc41a3, Slc43a2, Slc49a4, Slc50a1, Slc67a1, Slc6a17, Slc7a7, Smap2, Smco4, Smim1, Smim11, Smim13, Smim36, Smpd1, Smpdl3a, Smpdl3b, Snai1, Snai2, Snrnp25, Snta1, Snx15, Socs2,
Sorbs3, Sox11, Sp7, Sparc, Sparcl1, Spcs2, Spon2, Spout1, Spry1, Srpx2, Ssbp2, Ssbp4, Ssr1, Ssr2, St3gal5, St6galnac2, St6galnac4, St6galnac6, Stard8, Stimate, Sting1, Stk25, Stoml1, Sult2b1, Sumf1,
Suox, Surf4, Syngr2, Sytl4, Tamalin, Tango2, Tap2, Tasp1, Tatdn3, Tbc1d7, Tbxa2r, Tceal3, Tcf23, Tcf7l1, Tcim, Tdrd7, Tdrkh, Tead3, Tecr, Tedc1, Tek, Telo2, Tent5a, Tent5b, Tesk2,
Tfeb, Tgds, Tgfb1i1, Tgfbi, Thap11, Thbs3, Thg1l, Thnsl2, Thop1, Thy1, Tifa, Timm17b, Timm21, Tle2, Tle6, Tlr1, Tlr2, Tlr5, Tlr6, Tm7sf2, Tm7sf3, Tmco6, Tmed1, Tmed3, Tmeff2,
Tmem100, Tmem101, Tmem106c, Tmem107, Tmem109, Tmem119, Tmem121, Tmem132a, Tmem134, Tmem138, Tmem141, Tmem147, Tmem14a, Tmem167, Tmem175, Tmem176a, Tmem176b, Tmem177, Tmem200b, Tmem205, Tmem218, Tmem219, Tmem231, Tmem35b, Tmem38b,
Tmem39a, Tmem39b, Tmem41a, Tmem42, Tmem44, Tmem62, Tmem86a, Tmem9, Tmem97, Tmem98, Tmtc1, Tmub1, Tnfaip8, Tnfrsf1a, Tnfsf12, Tnip1, Tnmd, Tnni3, Tomm40l, Tor2a, Tpcn2, Tpst1, Trabd, Tradd, Trafd1,
Tram1l1, Trappc1, Trib1, Trip6, Triqk, Trmu, Trp53i13, Trpm4, Trpv4, Tsc22d4, Tsen15, Tsen34, Tspan14, Tspan4, Tspan6, Tspo, Tst, Ttll10, Ttll7, Ttyh3, Tuba1b, Tubb2a, Tubg1, Tusc1, Twf2,
Twist1, Txndc12, Txndc16, Txndc5, Txnrd2, Uaca, Ube2c, Ube2l6, Ube3d, Ubtf, Ucp2, Unc13a, Unc93b1, Urod, Usp2, Usp21, Usp35, Vamp2, Vamp5, Vangl1, Vars2, Vezt, Vill, Vit, Vkorc1,
Vps25, Vps28, Vps37d, Vps4a, Vrk2, Vstm4, Washc3, Wdr27, Wdr31, Wfdc1, Wnt16, Wnt5b, Xbp1, Xkr5, Xrcc5, Xrcc6, Xtbd1, Xxylt1, Xylt2, Yif1b, Yipf1, Ypel4, Zbed3, Zbtb46, Zbtb7c,
Zbtb8a, Zdhhc1, Zdhhc24, Zdhhc4, Zdhhc7, Zfand1, Zfand2b, Zfp239, Zfp354b, Zfp354c, Zfp41, Zfp422, Zfyve19, Zic4, ZNF324, ZNF358, ZNF362, ZNF395, ZNF454, ZNF660, Zswim7, Zyx

Set: GSE199660 1 V 3 SECRETIN MOUSE
Study: GSE199660
